# Differentially Expressed Genes In Friedreich Ataxia Vs Control Fibroblasts GSE104288

Organism: Homo sapiens
Source: Enrichr library HDSigDB Human 2021
Set type: gene signatures collected for Huntington's disease research
Resource: https://www.hdinhd.org/

Genes (1577):
ANLN, HEPHL1, ULBP3, ENTPD7, DHFR, CKAP2L, PARP8, ENOX1, CALB2, FRRS1, STIL, BCL2L12, AGT, FOXC1, GPX3, SHISAL1, SIGIRR, KIF14, VWCE, HOXA10, ZSWIM4, KRT81, RSRP1, POU5F2, E2F1,
PGAM1, GPR52, MAGEB6B, CENPE, PTTG1, TMEM176B, CNTN6, DDX43, LBH, DRAXIN, DLG2, MMP1, SOCS1, SGO2, SLC38A12, KLF2, NDC1, GPR22, DEPDC1B, NTHL1, ASS1, SMYD3, NBL1, GAS5, RTL9,
SYNGR3, KNSTRN, ANKRD61, SDC1, ZNF277, KIF11, MAF, PRRG4, RPL39L, CTSV, SLC38A2, ESR1, EPDR1, C4B, DNAJC9, C4A, TMEM190, LVRN, GMPR2, CORO2B, CDR1, TUBB4B, RAB33A, CDC45, ADTRP,
SCD, DCAF4L2, HJURP, ARHGEF19, DCAF4, CLCA2, EAF2, LIG1, TCN2, WDHD1, REEP4, ITPR3, AK4P3, KIAA0586, MAPK13, ATRNL1, GRIN3B, CPVL, CYGB, COL17A1, CCNB1IP1, CXCL6, RAB3IP, CDC42EP5, UCN,
NCOA6, MTCL2, PCDHGC4, CEP152, IGSF6, CCDC87, KNL1, DCLK1, SERPINA5, HSBP1, CDT1, RPL15, PSMB8, APOD, ADCYAP1R1, EIF4EBP2, ADAM21, LOXL2, CSF1, HSP90B2P, KDF1, CGB7, UBE2C, RAB40B, CAPSL,
HSD17B8, OSR1, AP1S2, WWC1, DEF6, GEN1, ANPEP, CENPO, MARCHF10, TMEM97, RPL21, UBE2T, MRAP2, CENPW, EGFL7, RTN4RL1, LRRC24, INSYN2A, TRPC6, F7, HOXB3, AKAP3, PCDHGB8P, RN7SK, SEZ6L2,
MARK1, CACNA1G, CHAF1B, TTR, CCND1, BIRC5, CADM1, BICDL2, THG1L, P2RX7, ACP7, CENPH, MCM10, MMP12, SKP2, FSD1, ORC1, WDR90, DNASE1L1, SCG5, ACSF2, RUBCNL, KLHDC9, RBPJ, IGBP1C,
PPARGC1B, TRIM50, CCNB2, MDP1, FGD5, CCL28, MAPK11, MSH5, RARRES1, PTGES, PRKCZ, MASTL, MAN1A1, SMIM3, MPZL3, GBP3, DHFR2, SLC47A2, ARL6IP1, PCDHGC5, HAUS6, ZNF185, CLCNKB, MED12L, MT-ND4L,
EIF3E, SEMA3B, EHBP1, TAS2R36, NDC80, LHX9, TCEANC, CHRD, AJUBA, FOXP2, SLC47A1, GAS7, DLGAP5, TONSL, TAFA5, TMEM240, RPS2, POLA2, LIN9, CCDC138, AIRN, JAM2, HYLS1, CDCA4, KCNC4,
SERPINH1, GRM1, NR3C2, LRP4, GPR162, CCL5, GHR, TUBA1B, ZGRF1, AFAP1L1, MT1X, DIAPH3, GPR3, RPS7, BLM, CEP295NL, TRIM7, RASSF5, CCN4, IFNLR1, UBALD2, NOS3, NPAS2, TSPOAP1, TLR6,
ESCO2, CCNE2, RPSA, OR2C1, EGR3, SHISA9, PTGS1, GCNT4, PGM5, PPFIA2, NUTM2A, XPNPEP2, TAS2R46, ADH1C, DDIAS, COL8A1, RPS15A, RBL1, SEL1L3, PAQR5, L3MBTL4, CDCA3, NTN4, DCAF12L2, BHLHE40,
RPL22L1, NUDT11, RNF26, LPXN, PLXDC1, CBX5, IL33R, IFITM3, ENHO, LYNX1, ADGRG1, SLC7A2, PDK3, SERPINE2, AGBL2, PDE4B, TTK, MCM2, RFWD3, EME1, FANCM, RDH10, ENG, IFIT2, CITED1,
SLC16A4, CPB1, ULBP2, SNX29P2, EGFR, NTNG2, DNAH10, NR1D1, SALL2, LMNB1, SLC43A3, UBA7, CPNE4, DEPDC1, A4GALT, PARPBP, NR6A1, CLEC12B, AP1M1, CCNF, LMNTD2, JADE2, DYNLT5, RRAGD, TNFAIP3,
SLCO2A1, MEGF9, ARAP3, RPS3, TICRR, TEDC1, CNNM1, GAS2L3, ALKBH7, SRPX2, SLC2A5, CTRB1, MNS1, TMEM182, RTN1, ATL1, PLA2G6, LRRTM2, PRRX1, ZBTB12, TRAIP, GRAMD2A, DTL, LRRC56, AMPD3,
POLE2, SERPINB2, SLC29A1, NEK2, CD14, SHROOM3, PCDHGB4, GLI3, MMACHC, MAML3, HEMK2, CCDC77, VWA1, GTF2IRD2, SIX2, MCM5, PDSS1, TTC36, CPT1C, TIPE3, SLC6A17, CDCA2, OAS2, B4GALT5, H2AX,
HEXD, NECTIN4, SLC22A1, TIMP4, RAB38, PAQR4, ETV5, BST1, TTYH2, KIF2C, RHBDL2, KDM4F, WDFY4, ASTN1, SYT7, SAT1, CHAF1A, ART3, LINC-PINT, ITPKB, TMEM158, NCAPG, IKZF4, CABLES2, RPL17,
CDH5, CFD, SFMBT2, PPP1R3C, CENPK, SERPINB7, SIX1, STAG3, IL13RA2, HSPB3, TENT5C, KIF15, KIF26B, HOXC10, LMO2, FAM171B, RSPO3, EFR3B, CCDC15, HMMR, RORA, PCDHGA8, RPS6KA6, CXCL5, TBX2,
DRC12, CCDC78, TGFBR3L, RND3, MSANTD3-TMEFF1, TAS2R31, PLAT, HFM1, DYNLT2, MND1, BBOX1, F3, ALDH1A3, MCM3, TBC1D2, TIA1, FASN, NAGS, DNMT3B, CREB3L2, PHGDH, IGFBP2, CCL8, SRCAP, ZNF281,
RHEBL1, KIAA1217, PFN2, RPL10A, TRPC5, SLC45A1, MYADML2, RPS8, MLANA, NUF2, C2, NCAPD2, PSMA5, TBX1, CTSS, PTGDS, P4HA3, DLX1, CCDC162P, PLBD1, NUTM2D, A2M, IL4I1, SPDL1, SEMA3D,
FEN1, PRDX6, VASH1, VSIR, GTF2IRD2B, ITGB5, MDGA1, MAGEB6, FRRS1L, CGB5, BPI, AQP1, MCM4, PTHLH, PRPS1, PEX11A, KIF22, SPC25, TAFA2, SCN1B, LIN7A, PBK, CP, ATF7, KIF4B,
MYLK, ZNF704, FAM156A, PDZD7, SLC35A1, TAS2R50, SAPCD2, BDNF, SLC39A8, CDCP1, SLC14A1, ATP6V1G3, GINS1, RASL11A, L3MBTL3, RAD51AP1, ALX1, TYMS, GPR18, SACK1D, LARGE1, UHRF1, FAM43A, SLFN12, CFH,
SVEP1, NPAS1, GPR137C, KRT4, PLXDC2, PDE5A, HASPIN, CTSC, CPXM1, SNX29, TOP2A, ZNF880, FAT2, DCAF12L1, MPZL1, KCNG2, HOXB6, HMGB3, PRRT2, NHSL3, SLC36A1, RNY1, RPS29, NINJ2, MT-CO3,
ATP1B1, CRIP1, NFIC, BRINP2, PEX11G, IFI27L1, KREMEN1, MOB3B, IL31RA, ADH1A, TRIM9, CLEC3B, PLCXD3, CDC6, RFC2, TPRG1, SLC26A2, MEI4, MEIS3P2, LRRC4, WRAP53, CAV3, FANCA, ENPP4, MEIS2,
SUSD3, PNP, APOBEC3D, KMT2D, HROB, CPA4, FBXO5, CDK3, SMPD3, PLAC8, NUTM2B, LRRC71, FSD2, SAMD12, RAET1L, GRIP2, SPC24, CDC25C, MSX2, BCL6B, SIM2, TDO2, SLC40A1, ADH1B, RFC3,
BHLHE22, RAB40AL, TSPAN1, SH3PXD2B, FBXO48, PSRC1, ADH7, SIRPA, CYYR1, SULF1, MRPS6, IFIT1, CTSL, RGS3, CYP26B1, PCDHGA7, TC2N, P4HTM, PTPRE, ACADL, CELF2, KIF4A, DSN1, ANKRD9, FRK,
TNFRSF25, SPATA33, CXCL1, XRCC3, DPH5, SCAMP4, TEC, CAVIN4, CSDC2, SLC16A2, CENPL, SFT2D2, ITGB3, ARHGEF26, BEX2, CLIC5, IGFBP3, CASTOR3P, SYN3, TEKT2, OR2A7, RPTN, IGFBP6, KIF20B, GNAI1,
HOXB4, SLC4A10, EEF2, CITED2, SYPL2, LMNB2, AURKB, PGGHG, MAP7D2, PKMYT1, CDKN1C, OR1L8, TMEM256, ENTPD3, ABCA1, NFE2, KRTCAP3, TLR1, STXBP5L, MZT1, NQO1, GATA2, WDR62, FGF12, DSG3,
DAB2IP, RAB40A, CXCL3, FAM124A, AK4, ZMYND15, ATXN7L2, REXO5, EFHC2, AKR7L, CCN5, CXCL2, MAP3K5, CSRNP3, ZNF367, LRIG1, CTSK, SLC5A9, IQGAP3, PDPN, ADAP2, ATP6V1G2, NAV2, BEX1, MGAT4A,
ABCA13, FABP3, KIF18A, SMARCD3, CDCA8, RARRES2, PODXL, NR2F2, CLMN, STEAP2, PRKD1, ANKRD65, MIS18A, FLRT3, PIK3IP1, HOXB5, ARHGEF39, KDR, LRRC1, MELK, EVI2B, RPSA2, OSBP2, C1QTNF4, TBX20,
BAIAP2L2, ATP8B4, BUB1, TPX2, HOXC8, CELSR3, CD79B, LRRC32, E2F8, PGF, PRKAG3, ZNF652, SLC31A2, BCAM, RCBTB2, CFI, TMEM150C, CRYM, PREX1, DDI2, ZBTB7C, PSMB9, TNNI3K, ADAMDEC1, PLCB1,
ADAMTS17, CCDC71L, CKS2, TUBG1, SLA2, CFAP54, MILR1, CENPP, KRT8, IZUMO4, TNFSF9, IRX6, FOXM1, PSMB10, FBN2, ROM1, FGF18, NUTM2G, TAS2R45, ADHFE1, SLC6A15, FXN, GPRIN1, HOXD10, KIF23,
MYBL2, CGB1, TENT5B, DSG2, RMI2, ZMIZ1, ING4, MFAP4, CENPU, S100A6, NEK7, PURG, NOSTRIN, SOD3, RANGAP1, SLC8A1, MCTP1, MMP8, VRK1, ERVFRD-1, VAV3, NFIB, PLK4, SMC2, PDXP,
DUSP6, ETNK2, HTRA1, AFF3, CGB3, ZNF750, TAS2R19, TMEM121, TROAP, MMS22L, RFC4, PLEKHA2, PIMREG, ZNF449, MMP27, DNAH6, CLEC1A, CDC20, SLC16A11, GRPR, EFNB3, CD36, CMPK2, APOBEC3B, CCBE1,
TSPAN11, PTGS2, CTRB2, RPL18, MLXIP, UNC13D, DBNDD2, HAND2, SGO1, CPE, TUBB, CENPF, EN1, TMEM217, EYA4, HMCN1, BRI3BP, MAK, NSG1, NOMO3, LENG9, HOXA11, CRISPLD1, NEURL1B, DCAF4L1,
CCDC150, TSPAN13, PROS1, GPRC5A, MKI67, POLE, THPO, LUM, PRC1, NTF3, RASL10B, ADAM22, OSCAR, B3GALT5, AGRN, AUNIP, C3, ISG20, NUSAP1, PSMC3IP, TOPBP1, PTPRQ, COL5A3, TMEM176A, FMC1-LUC7L2,
RAD51, ZNF219, THSD7B, RGL3, FYB2, SPA17, ATAD5, EIF4A2, LHFPL2, MAP2K6, RGS8, C1QL1, FHIT, ARHGAP1, FOLR2, ITGB6, PEAR1, RAET1G, CCDC200, LGI2, ADH4, IFI27, MTUS1, PITPNM3, PGAM4,
KIFC1, BORA, CKS1B, CORO2A, PSME1, CARD6, SNHG18, RAB39B, IRF6, RERE, ERCC6L, CCNA2, CLN6, KPNA2, INCENP, VWA7, AKR1C2, TMEM236, PHKG1, TAS2R43, CENPI, KLB, G0S2, KCNQ3, RAD9B,
NES, BCHE, XRCC2, MIR100HG, GPR68, TCF19, P3H3, PEX6, CDC42EP3, MMD, SLC17A7, HOXA13, STRIP2, ZP3, SLFN12L, ZWINT, FAM241B, ALDH2, SLIT3, AEBP1, WDR88, STMN2, POU2F2, PTN, DNMT1,
GPNMB, EXPH5, TCP11, DMBT1, APOBEC3G, AKR7A2, RNASEH2A, MMP9, ALDH1A2, AURKA, SOCS2, PLA2G4A, PPM1N, MYOM3, FMOD, CDK2, CGNL1, HLF, KANK4, OXCT2, SERPIND1, RECQL4, MFSD2B, LRRIQ1, WNT2B,
SLC12A1, SULT1B1, RPS14, AS3MT, SARDH, RHOB, RAP1GAP2, SOWAHD, FOSL1, PTPRH, FZD6, STEAP1B, EIF4B, RPL27A, FSIP2, CHTF18, DLL4, GAL, GABRA5, TMEM130, VEGFB, RENBP, TFAP2A, ARSB, FRMD3,
RANBP3L, CAMK1G, NIM1K, NAALAD2, GTSE1, SYNGR1, RNFT2, CNIH3, RMRP, IL16, ELMO3, ODAD2, B4GALT6, TMT1A, PRR11, CD163, KANK1, CCNB1, EPHX1, ORC6, NEMP1, SLC9A1, JCAD, RIPOR1, TRIP13,
HKDC1, NOMO1, CENPM, TFPI2, LENEP, SYCP3, ZNF121, NTRK1, TAS2R33, VPS37D, BOK, PTGER1, C4B_2, MAOA, POLR2J2, ELFN1, SVIL, AP4S1, EXO1, TPPP, PCDHGA6, SLC6A7, FAM216B, OLFML2B, LYNX1-SLURP2,
MCM7, NXNL2, CGB8, CEP55, CDK1, HCLS1, FANCI, SMOC1, CENPA, AMPH, SOST, TLCD4, EDNRB, EDA, NME3, RIBC2, DLG3, MAB21L3, PHYHIPL, OSBPL7, PLK1, SELENOP, EFEMP1, ACCS, TMEM217B,
KCNJ15, WDR76, COL13A1, IL21R, GREM2, ZCCHC14, ARHGAP19, SYNPO2L, WFDC21P, PRIM1, APLP1, PLXNB3, LHB, GCA, OIP5, H2BC5, PLPPR3, CDC25A, MB21D2, AKR1C4, RAB17, ABCA5, GINS3, SKA3, PLBD2,
AKR1C1, ST8SIA4, CNOT3, ACSBG1, CYP2G1P, NCS1, MALL, CPAP, TRPC4, SULT1C2, NKX3-2, RGS10, NUDT10, CLEC1B, TRMT9B, RAET1E, ERMAP, KCTD12, HEG1, CRIP2, CASTOR2, AUTS2, DDIT4L, CEP72, PROX2,
ZDHHC9, SLC67A1, CLEC12A, SNX10, CCDC184, PDGFA, TMEM178A, IFITM1, FBXO43, KNTC1, NAALADL2, GCHFR, RAD54B, IL1RN, ADCY8, PTTG2, F10, PPP1R9A, CACNA2D3, HSPA12B, ADCY10, MBP, ACSM5, KCNA3, TCEA3,
FAM180A, ETV4, ADAMTS12, ADAM8, SCPEP1, CPEB1, LRIG3, CABCOCO1, CDON, PPL, MAP3K3, PCDHB4, CARMIL2, ARL4C, CYP7B1, ASPM, CCL2, STEAP1, MTFR2, PRUNE2, STC1, SPRY2, CCDC188, ASPA, RASD1,
POLA1, ULBP1, CNKSR3, GVINP1, ECT2, SAMD14, NCAPD3, BRCA2, GADD45G, ANKS1B, NCF2, RPL9, SSH2, CAMK1D, NPTX1, SERPING1, IFIT1B, RGL1, PCDHA1, KLF15, MAD2L1, PRSS12, PHACTR1, TUBA1C, FOLR3,
CKMT2, RRM2, TIMELESS, GRM3, TBX5, RAB43, DOCK4, MME, ABHD2, MKX, HYAL1, OLR1, CASP2, PTH1R, SLC7A11, GFAP, KRT19, RACGAP1, PLEKHH1, NCAPG2, NEIL3, ANO4, CRIM1, SCG2, SIPA1L3,
SKA1, GPER1, MFRP, MAP6, ZFP92, GLI2, MMP23B, RGS16, VAT1L, P3H2, TRHDE, LGALS1, PPM1L, PLEKHG1, OR2A4, BMPR1B, SHCBP1, DDX39A, NUTM2E, PAPLN, RNF207, DRP2, ARAP2, PLCXD2, KIF24,
ZWILCH, CDC7, SIT1, MXD3, FOLR1, CDKN3, LAMB3, ISM1, SLC7A8, SLC28A3, CYS1, NOVA1, STAB2, CDCA5, FAHD2B, SMAD6, KIF18B, MAPK15, RADX, KL, AOC1, PCLAF, SPATA31F1, LRP8, IL27RA,
KIRREL3, MEIS3P1, HTR2A, CCIN, TNC, TGFBR2, PLPP4, BUB1B, PLAU, TOX, SEPTIN4, SYT16, FBLN1, ELAPOR2, KCNJ6, GDNF, GPR19, RGS22, CLSPN, MAB21L1, PCDHA5, PCDHGB5, INSRR, KCNJ13, RXFP4,
PDGFRL, BCAT1, TPH1, IL22RA1, MAOB, ESM1, IL7R, ABCD2, GREB1, MYO15B, THBS4, ALOX12, TMC3, MEIS1, LIMK1, RFX8, ADRA1D, TAS2R13, DCBLD2, PASK, POC1A, FER1L4, MTBP, ABCC6, ABCB4,
ZC3H12D, SORL1, PLIN1, SAP130, FOXD2, PTTG3P, ANKRD6, H1-1, TM6SF2, TLE6, CSRP2, PLK2, ALK, TDRP, CDS1, NUP50, RNF144A, SOD2, RTN4RL2, FANCD2, ITPRIPL1, RPS4X, KIF21A, TCAM1P, RAD54L,
CLGN, E2F7, TIPE2, PLA2G5, HOATZ, IFITM5, ANGPTL4, IL17B, NLGN1, TAS2R30, SLC22A23, FAM3C, E2F2, GPC3, GPR82, FRMPD4, SLC10A5, ELOVL3, HAO2, CGB2, RFPL4B, TPM2, RPL3, ABCB1, FAHD2A,
MCM8, DCLRE1B, IRAK1, POLQ, MEIS3, TEKT3, OLFM1, AMDHD1, IFITM2, EPB41L4A, ELFN2, GCNT3, NEAT1, NCAPH, DLK2, HSP90B1, SNHG8, KDM4E, ONECUT2, CASP12, ZNF474, PLPPR4, UBE2S, MDC1, MT2A,
TMEM255B, CEBPD, TNFAIP6, TACC3, CLIC6, SLC35E3, SUV39H1, WNT5A, CSGALNACT1, PRR12, TTPA, ICAM5, SPON1, KIF5A, FZD3, FZD2, POLR2J, AKR7A3, REPS2, MINAR1, CNTN1, LMOD3, FLG2, TMEM221, ASF1B,
MAFB, FANCG, SPATA31F2P, ADCY1, PDE1B, FAM110A, PHYHD1, GINS2, STON2, HIPK2, MMP10, SSBP2, STX11, GBP1, TMEFF1, CLEC11A, CSF1R, GPR55, RPL7A, CYP19A1, THYN1, DDI1, RPS3A, FAM228A, CHRM2,
KDM4D, TNFSF10, HCFC1, FPGT-TNNI3K, MMP2, HAAO, PGBD5, NUTM2F, GRIA1, EPPK1, TIMP3, MREG, NTN1, RUMY2, HRK, ITGA9, ARID1A, APOBEC3F, RSAD2, FLT1, BRCA1, STMN1, CCDC18, UNC13A, AQP9,
GIPC3, HS3ST5, RELT, CDIN1, CES3, MIAT, APLN, NKD2, ANK2, HELLS, CLCNKA, ARHGAP11A, HOXC5, MARCHF3, TNNT1, OAS1, PROX1, CLEC2D, TDRKH, BCL2L15, GBP2, FMC1, APOBEC3H, DSCC1, SDR42E1,
TAS2R20, KIF20A, CMIP, RTN4R, SEMA3E, POLR2J3, ADRB2, TOM1L1, SAMD4B, IGBP1, RUMY3, CIMIP2A, MICOS10-NBL1, ETFRF1, GSDMC, MMP3, RETREG1, PCP4, SLA, SHMT1, HHIPL2, SPAG5, THBD, C2CD3, GNG7,
RUMY1, AKR1C3, TUBB3, TEDC2, RNF152, GCK, RPL5, GINS4, CKAP2, GMNN, SPDYE4, FAAP24, GDPD5, KCNMB2, RUMY4, CIC, DBF4, ASPNAT, ZYG11A, TSPAN33, CENPN, ITGA2, FAM156B, RNF24, NOMO2,
ATAD2, S1PR1, NHSL1, CEP128, FRMPD3, ARMC12, GEMIN8, LNX1, HAUS8, FAM184A, PLEKHM1, CIT, IFI27L2, APOC1, POGLUT3, ESPL1, KREMEN2, PMEPA1, TRIM36, SLC35F2, CIP2A, STOX1, FAM167A, ENC1, ANO3,
PYCARD, UNC5C

Study: GSE104288
